# Reaction polymerase chain sequence time, PMC5304996 (Table2)

Organism: Homo sapiens
Source: Enrichr library Table Mining of CRISPR Studies
Set type: hits from tables of published CRISPR screens

Genes (9):
- GAPDH (glyceraldehyde-3-phosphate dehydrogenase)
- ABCB1 (ATP binding cassette subfamily B member 1)
- IQGAP1 (IQ motif containing GTPase activating protein 1)
- ABCC1 (ATP binding cassette subfamily C member 1 (ABCC1 blood group))
- MAPK1 (mitogen-activated protein kinase 1)
- MAP2K2 (mitogen-activated protein kinase kinase 2)
- MAPK3 (mitogen-activated protein kinase 3)
- EGFR (epidermal growth factor receptor)
- MAP2K1 (mitogen-activated protein kinase kinase 1)

Study: PMC5304996
